CPC006 HT29 6H-BRD-K53414658-10.0
Homo sapiens, Enrichr library LINCS L1000 Chem Pert

Set type: genes differentially expressed after treatment with a drug or compound
Resource: https://clue.io/

Up-regulated or higher (46):
- HRH3 (histamine receptor H3)
- ADH5 (alcohol dehydrogenase 5 (class III), chi polypeptide)
- IGHM (immunoglobulin heavy constant mu)
- ZWINT (ZW10 interacting kinetochore protein)
- EDA (ectodysplasin A)
- PLP1 (proteolipid protein 1)
- RNASEH2A (ribonuclease H2 subunit A)
- GFPT1 (glutamine--fructose-6-phosphate transaminase 1)
- CLTA (clathrin light chain A)
- CDC42 (cell division cycle 42)
- AKR1C3 (aldo-keto reductase family 1 member C3)
- CA14 (carbonic anhydrase 14)
- GUF1 (GTP binding elongation factor GUF1)
- PTK2B (protein tyrosine kinase 2 beta)
- GOSR2 (golgi SNAP receptor complex member 2)
- GAB2 (GRB2 associated binding protein 2)
- RFPL2 (ret finger protein like 2)
- CCND2 (cyclin D2)
- APOOL (apolipoprotein O like)
- DSG2 (desmoglein 2)
- ICAM3 (intercellular adhesion molecule 3)
- CCHCR1 (coiled-coil alpha-helical rod protein 1)
- ADCY9 (adenylate cyclase 9)
- CYP2D6 (cytochrome P450 family 2 subfamily D member 6 (gene/pseudogene))
- DDB2 (damage specific DNA binding protein 2)
- CHCHD7 (coiled-coil-helix-coiled-coil-helix domain containing 7)
- ERG28 (ergosterol biosynthesis 28 homolog)
- ULK2 (unc-51 like autophagy activating kinase 2)
- HESX1 (HESX homeobox 1)
- EPN2 (epsin 2)
- BLOC1S1 (biogenesis of lysosomal organelles complex 1 subunit 1)
- EBP (EBP cholestenol delta-isomerase)
- PLS3 (plastin 3)
- LINC03124 (long independently transcribed non-coding RNA 3124)
- FLNA (filamin A)
- CRYZ (crystallin zeta)
- C5 (complement C5)
- BIN3 (bridging integrator 3)
- FLT1 (fms related receptor tyrosine kinase 1)
- NAXD (NAD(P)HX dehydratase)
- ERBB2 (erb-b2 receptor tyrosine kinase 2)
- PGRMC1 (progesterone receptor membrane component 1)
- NOTCH1 (notch receptor 1)
- DYNC1LI2 (dynein cytoplasmic 1 light intermediate chain 2)
- CBLL1 (Cbl proto-oncogene like 1)
- NR0B1 (nuclear receptor subfamily 0 group B member 1)

Down-regulated or lower (36):
SMNDC1, AKR1B1, HLA-DRA, FAM149B1, CD163, AMACR, APOE, AIF1, ARHGAP25, DNASE1L1, BAHCC1, HDAC6, AGFG2, AURKA, HEMK1, URI1, ATP2B1, DPP6, FAM153A, BHLHE40, GPR22, HNF4G, BBIP1, DDIT4, FOXO1,
ARHGAP28, DDX28, RBPMS, LINC01565, ANKRA2, AQP1, NALF1, ALX3, CA4, SH3BP5, CARMIL1
